Gene list: CRCGN011_HEPG2_24H:N08
Species: Homo sapiens
Database: Harmonizome dataset Carcinogenome Chemical Perturbation Carcinogenicity Signatures
Description: roxarsone 19.9 um perturbation at 24 h in HEPG2 (Carcinogenome)
Set type: small molecule perturbation
Association: gene-small molecule perturbation associations by differential expression of gene following small molecule perturbation
Measurement: gene expression by L1000 assay

Increased expression (46):
ABHD6, CHMP6, MSRA, CSK, PPARG, E2F2, P4HTM, HERC6, KLHL21, DYNLT3, TIAM1, EVL, NUDT9, MAP7, CYCS, ZNF589, WDTC1, PFKL, GPER1, ATP11B, DNASE1L3, ETS1, SRC, NFATC4, IKZF1,
CHN1, DNAL4, FCGRT, PPM1F, BPHL, FASTKD5, PARM1, MED15, DHX58, FGD2, IFI27, CUBN, CXCL14, EPHA3, H2BC12, LYPD3, CELSR2, PMM2, ITGB7, KHK, SLC22A2

Decreased expression (26):
PCCB, PLK1, NT5DC2, KDM3A, CD320, CCNB1, PECR, YTHDF1, GNAS, PCNA, NRIP1, RRP12, GNA11, XPO7, SYNGAP1, UBE3C, RBM4B, PMF1-BGLAP, BARD1, KDM3B, SCCPDH, TBC1D2, CFAP20, SREK1, EIF5,
PCK2
